# BRD-K50140147_NVP-TAE684_HS578T_24_h_1.11_um

Organism: Homo sapiens
Source: Harmonizome dataset LINCS L1000 CMAP Signatures of Differentially Expressed Genes for Small Molecules
Set type: small molecule perturbation
Association: gene-small molecule associations by differential expression of gene following small molecule perturbation
Measurement: gene expression by L1000 assay

Increased expression (59):
1060P11.3, AKR1C1, AKR1C2, AKR1C3, ANXA6, ARL6IP5, ASCL1, BRD2, BST2, CCDC85B, CCNG2, CEBPD, CHRDL1, CLEC3B, CRABP1, CST3, EMP3, FHL1, FOXO4, GPC4, GPM6B, GPX3, GSN, H2AC6, H2BC12,
H2BC12L, H2BC5, HLA-E, IFI44L, IFI6, IKBKB, ISG15, KLHL24, LY75, PDIA5, PHYH, PIK3R1, PTN, QPRT, RAB13, RAB9A, RAP2A, RCN1, RRAGC, SATB1, SCGB1D2, SCGB2A2, SELENOP, SERPINF1, SH3BGRL,
SIDT2, SLC26A2, SOX4, STK26, TENT5A, TOX3, TPP1, YPEL5, ZMYND8

Decreased expression (97):
- FEN1 (flap structure-specific endonuclease 1)
- MCM2 (minichromosome maintenance complex component 2)
- HELLS (helicase, lymphoid specific)
- MRPS16 (mitochondrial ribosomal protein S16)
- ZWINT (ZW10 interacting kinetochore protein)
- LIG1 (DNA ligase 1)
- NCAPG2 (non-SMC condensin II complex subunit G2)
- RFC4 (replication factor C subunit 4)
- GINS1 (GINS complex subunit 1)
- TYMS (thymidylate synthetase)
- SUPT16H (SPT16 homolog, facilitates chromatin remodeling subunit)
- SERPINE1 (serpin family E member 1)
- DLD (dihydrolipoamide dehydrogenase)
- CAV2 (caveolin 2)
- NET1 (neuroepithelial cell transforming 1)
- PDE4B (phosphodiesterase 4B)
- OLR1 (oxidized low density lipoprotein receptor 1)
- AQP3 (aquaporin 3 (Gill blood group))
- CDC45 (cell division cycle 45)
- SERPINI1 (serpin family I member 1)
- EFEMP1 (EGF-like fibulin extracellular matrix protein 1)
- CLDN7 (claudin 7)
- MTUS1 (microtubule associated scaffold protein 1)
- NFE2L3 (NFE2 like bZIP transcription factor 3)
- MCM4 (minichromosome maintenance complex component 4)
- RRM2 (ribonucleotide reductase regulatory subunit M2)
- FANCG (FA complementation group G)
- ATAD2 (ATPase family AAA domain containing 2)
- ALDH1A3 (aldehyde dehydrogenase 1 family member A3)
- MCM7 (minichromosome maintenance complex component 7)
- PRKACB (protein kinase cAMP-activated catalytic subunit beta)
- GINS2 (GINS complex subunit 2)
- MCM10 (minichromosome maintenance 10 replication initiation factor)
- DONSON (DNA replication fork stabilization factor DONSON)
- TRIP13 (thyroid hormone receptor interactor 13)
- TIMELESS (timeless circadian regulator)
- LSM5 (LSM5 homolog, U6 small nuclear RNA and mRNA degradation associated)
- GRB7 (growth factor receptor bound protein 7)
- DDAH1 (dimethylarginine dimethylaminohydrolase 1)
- RGS4 (regulator of G protein signaling 4)
- BRCA1 (BRCA1 DNA repair associated)
- SGK1 (serum/glucocorticoid regulated kinase 1)
- PCNA (proliferating cell nuclear antigen)
- EDN1 (endothelin 1)
- PRKDC (protein kinase, DNA-activated, catalytic subunit)
- MCM6 (minichromosome maintenance complex component 6)
- TK1 (thymidine kinase 1)
- EMG1 (EMG1 N1-specific pseudouridine methyltransferase)
- SLC4A4 (solute carrier family 4 member 4)
- THBS1 (thrombospondin 1)
- MCM5 (minichromosome maintenance complex component 5)
- DSCC1 (DNA replication and sister chromatid cohesion 1)
- RGS1 (regulator of G protein signaling 1)
- F3 (coagulation factor III, tissue factor)
- AURKB (aurora kinase B)
- CCND1 (cyclin D1)
- CDC6 (cell division cycle 6)
- MELK (maternal embryonic leucine zipper kinase)
- EIF5A (eukaryotic translation initiation factor 5A)
- CEMIP (cell migration inducing hyaluronidase 1)
- MET (MET proto-oncogene, receptor tyrosine kinase)
- CSE1L (chromosome segregation 1 like)
- CCNE2 (cyclin E2)
- CENPU (centromere protein U)
- RGCC (regulator of cell cycle)
- FOSL1 (FOS like 1, AP-1 transcription factor subunit)
- INHBA (inhibin subunit beta A)
- DKK1 (dickkopf Wnt signaling pathway inhibitor 1)
- EMP1 (epithelial membrane protein 1)
- ANXA3 (annexin A3)
- MCM3 (minichromosome maintenance complex component 3)
- TM4SF1 (transmembrane 4 L six family member 1)
- IFRD2 (interferon related developmental regulator 2)
- EPHA2 (EPH receptor A2)
- CDK1 (cyclin dependent kinase 1)
- FOXM1 (forkhead box M1)
- CXADR (CXADR cell adhesion molecule)
- TFPI2 (tissue factor pathway inhibitor 2)
- AMOTL2 (angiomotin like 2)
- PDLIM5 (PDZ and LIM domain 5)
- SLC16A3 (solute carrier family 16 member 3)
- PLAU (plasminogen activator, urokinase)
- CA2 (carbonic anhydrase 2)
- CDC25A (cell division cycle 25A)
- STMN1 (stathmin 1)
- GGCT (gamma-glutamylcyclotransferase)
- RAD51AP1 (RAD51 associated protein 1)
- RAD51 (RAD51 recombinase)
- MYO1B (myosin IB)
- CPE (carboxypeptidase E)
- RRM1 (ribonucleotide reductase catalytic subunit M1)
- ALDH1A1 (aldehyde dehydrogenase 1 family member A1)
- MYBL1 (MYB proto-oncogene like 1)
- DTL (denticleless E3 ubiquitin protein ligase adapter)
- USP1 (ubiquitin specific peptidase 1)
- DOCK4 (dedicator of cytokinesis 4)
- TSPYL5 (TSPY like 5)
